Organism: Homo sapiens
Source: CM4AI KOLF21J CRISPRi Gene Perturbation Atlas, Harmonizome

Up-regulated genes (212):
ABCA10, ABCA8, ACMSD, ADH1A, ADRB1, AKAIN1, ANGPTL3, ANKRD22, ANOS1, ANXA4, AQP7, AREG, ARHGAP36, ATAD3C, AZU1, B4GALNT2, BCL2L15, BDKRB2, BOD1L1, BSND, C12orf71, C13orf46, C22orf42, C2orf66, C6orf58,
C7orf33, C8B, CAPN1, CARD9, CASQ2, CCDC190, CCDC9B, CCER2, CD163, CD33, CD69, CEP295NL, CERT1, CLDN9, CMTM1, COL15A1, CSAG1, CTSS, CXCL2, CYP3A4, DAO, DAPL1, DCAF4L1, DEFB109B, DGKH,
DNAJB8, DPF3, DRC1, DUOX2, DUXB, EDN3, EOMES, EPHB3, EVPL, EXOC3L4, FAM107A, FAM25C, FAM90A12, FCER1G, FLACC1, FOSB, GABPB1, GALNT5, GALP, GARIN6, GBP4, GCSAML, GDF6, GGT6, GOLGA8T,
GPR160, GRIA2, GYPB, H4C14, HBA1, HMCN1, HMX1, HNF1A, IBSP, IFIT1B, IL17C, IL17D, INSRR, IQCF1, IRF7, IRX1, KCNC2, KCNJ4, KCNJ5, KCNT1, KIAA1191, LRBA, LRCOL1, LRRC15, LRRC74A,
LY96, LYZL1, LYZL6, M6PR, MAGEB3, MS4A15, MSGN1, MSLN, MSX2, MYBPC3, MYH6, MYOM2, NECTIN4, NFE2, NGLY1, NIPA2, NLRP6, NLRP9, NOBOX, NOCT, NR1D1, NR4A3, NTRK1, NTSR2, NUTM2F,
NXPH3, ODAPH, OPRK1, OR2AJ1, OR2AT4, OR2I1, OR52K1, OR52P1, OR7D2, OSBPL6, PAX6, PDK4, PDSS1, PDZRN3, PENK, PIWIL3, PLGLB1, PNMA6F, POGLUT2, POTEI, PRL, PRM3, PRR15L, PRR30, RAPGEF2,
RAPSN, RBP3, RERGL, RESF1, RFNG, ROPN1B, SCN3A, SEPTIN12, SEPTIN14, SETD4, SFTPC, SIRPB2, SLC1A7, SLC28A1, SLC34A3, SLC38A3, SLC5A9, SLC6A20, SLCO1C1, SLFN11, SMPD1, SMPD3, SNAI2, SPDYE2B, SPINK14,
SPMIP9, SSTR3, STPG3, SULT2A1, SUN1, SYCP1, TAAR1, TAF1L, TBC1D10C, TBC1D21, TBC1D32, TBX3, TBX5, TCERG1L, TCHH, TCN1, TEX38, THEMIS, THTPA, TM4SF4, TMEM71, TMOD4, TMPRSS6, TNFSF13, TNNI3K,
TRIM54, TTBK1, TTC9B, UROC1, USP42, VCAM1, WFDC1, WNT8B, YES1, ZFP36, ZNF28, ZNF511

Silenced gene: ARID5B
